# A549 SRT3025 HCL 10UM 24H

Organism: Homo sapiens
Source: Enrichr library Sciplex Drug Perturbation Signatures 2025
Set type: genes differentially expressed after treatment with a drug or compound
Resource: https://jaspar.elixir.no/

Up-regulated or higher (500):
AAK1, AATF, ABCC2, ABCG2, ACACA, ACLY, ACOD1, ACSL3, AEBP2, AFF4, AFTPH, AGO2, AHNAK2, AK1, AKR1B1, AKR1B10, ALCAM, ALDH3A1, ALMS1, AMIGO2, ANAPC7, ANO10, ANTXR1, ANXA2, ANXA4,
AOPEP, APBA2, APPBP2, AQR, ARHGAP35, ARHGAP5, ARL4C, ARPC2, ARPP19, ARTN, ASH1L, ASTN2, ATIC, ATP11C, ATP1B1, ATP6V0A1, ATP9A, ATRX, B3GALNT2, BAZ1A, BAZ2A, BCAP31, BCAT2, BCL2L1, BECN1,
BICC1, BICD1, BIRC6, BRI3BP, BSG, BTN3A3, CA12, CACUL1, CALR, CAMKMT, CANT1, CANX, CAPZA1, CASK, CBX1, CCAR1, CCDC88A, CCND1, CCNI, CCT3, CCT5, CD44, CD46, CDK6, CDK8,
CDKL1, CDR2, CEACAM6, CEMIP, CENPP, CEP83, CERS6, CHD1L, CHD4, CHURC1, CLDN2, CLNS1A, CLU, CMIP, CMSS1, CNNM1, COG8, COL5A2, COMMD1, COX4I1, COXFA4, CPEB2, CPT1A, CST1, CUEDC1,
CWC25, CYB5B, CYFIP2, DAG1, DAPK2, DCBLD2, DCTN4, DDB2, DDHD1, DDIAS, DDRGK1, DDX56, DENND5B, DENR, DHCR24, DIP2B, DNAJA1, DNAJC10, DNM1, DNM3, DOCK1, DOCK10, DSPP, DST, E2F6,
EBF1, EEF1D, EEF2, EIF3B, EIF4G1, EIPR1, ELOVL5, ELP4, EMC7, ENO1, EPB41L1, EPC1, EPN2, EPRS1, ERBIN, ESF1, EVA1C, EVI5, EXOC4, EXOC6B, EYA3, FAF2, FAM168B, FAM216A, FANCL,
FAT1, FBXL17, FKBP10, FMNL2, FNDC3B, FRMD5, FSTL4, FTH1, FTO, GALK2, GALNT15, GAPDH, GCLC, GCLM, GLB1, GLG1, GLIS3, GMCL1, GNAQ, GNPDA1, GOLGA4, GPC1, GPC6, GPHN, GPX2,
GRIN2B, GTF2H3, GTF2I, H3-3B, HDLBP, HEXIM1, HIBADH, HLTF, HMGCS1, HNF1A, HNRNPU, HPGD, HSF1, HSP90AA1, HSP90B1, HSPBP1, HSPD1, IDE, IFT81, IGF2BP1, IGF2BP3, ILF2, IMMP2L, IQGAP2, IRAK2,
IST1, ITGA3, ITGB5, JARID2, JPT1, KANTR, KDELR1, KDM4C, KIDINS220, KIF5B, KLF13, KLHL25, KPNB1, KRT18, KRT8, KTN1, LAMB1, LAMC1, LARP1, LBR, LDHA, LDHB, LHFPL2, LIN7A, LRBA,
LRIF1, LRPPRC, MACF1, MAML2, MAP1B, MAP2K1, MAP3K8, MAP4, MAP7D1, MAPKAP1, MARK2, MBTPS2, MDM2, MDN1, MED27, MEGF8, METTL15, MFGE8, MGA, MGST1, MICU2, MOB1A, MORC4, MPG, MRPL13,
MRPS23, MRPS27, MRPS34, MSRB3, MTA3, MTHFD1, MTHFD1L, MVP, MXD4, MYCBP2, NAP1L1, NCOA6, NCOR1, NDUFAF2, NEIL3, NEO1, NFAT5, NFIA, NKD1, NME1, NOLC1, NOP58, NQO1, NRCAM, NRG1,
NSRP1, NTRK3, NUCKS1, NUFIP2, NUP155, NUP88, OLA1, P4HA1, P4HB, PA2G4, PABPC1, PACSIN2, PBX1, PCBP2, PCCA, PCYOX1, PDE4B, PDE7B, PDGFA, PDGFD, PDIA6, PDSS1, PFKFB3, PGK1, PGRMC1,
PHAX, PHC3, PHF14, PHF3, PHLDB2, PIBF1, PIP5K1A, PKM, PLCB4, PLD5, PLEKHA5, PLPP1, POLR1A, POLR1D, POTEF, PPA1, PPIG, PPM1H, PPP2R3C, PPP4R3B, PRDX5, PRICKLE2, PRKAR2A, PRKDC, PRKX,
PRMT3, PROSER3, PRRC2B, PRSS23, PSMA4, PSMD1, PTEN, PTGES2, PTGR1, PTPRG, PTPRJ, PTPRM, PTRH2, PUM3, QSER1, RAB10, RAB11FIP5, RAB27B, RACK1, RASAL2, RBFOX3, RBM33, RCC1, RCL1, RDH11,
RDX, RFX3, RFX7, RIPK2, RMDN1, RNF13, RNF216, RNF43, RPL10A, RPL11, RPL13A, RPL15, RPL18, RPL19, RPL27A, RPL28, RPL30, RPL34, RPL38, RPL4, RPL8, RPLP0, RPLP1, RPLP2, RPRD2,
RPS15, RPS16, RPS19, RPS2, RPS27, RPS27A, RPS29, RPS4X, RPS6, RPS9, RPSA, RSRP1, RXYLT1, RYBP, S100A10, S100A4, S100A6, SCARB1, SCD, SEMA3C, SFT2D2, SGCD, SH2D4A, SH3D19, SHLD1,
SLC12A2, SLC16A1, SLC23A1, SLC25A12, SLC30A7, SLC3A2, SLC7A7, SMAD2, SMAD5, SMAD6, SMIM44, SMURF1, SMYD3, SMYD4, SND1, SNX8, SPECC1, SPG21, SRPK1, SRSF7, SSH1, STAT6, STAU2, STK32B, STT3B,
STX8, SUCLG2, SUMO2, SYNE1, SYT1, TAPBP, TASOR2, TBC1D8, TBL1XR1, TBX3, TFCP2, THADA, TIMM50, TKT, TMBIM6, TMCC1, TMEM120B, TMEM135, TMEM63B, TMPO, TMSB4X, TMTC2, TNFRSF21, TNS3, TOMM40,
TOP1, TPD52L1, TRAK1, TRAM1, TSC22D1, TSEN2, TSKU, TSPAN14, TSR1, TTC17, TTC19, TTC28, TUBA1B, TUBB, TVP23B, UBB, UBC, UBE2E1, UBR3, UBR4, UGDH, UQCRC1, UQCRFS1, UQCRQ, URGCP,
USF3, USP48, USP6NL, UVRAG, VCAN, VDAC2, VIM, VPS37A, VPS37C, VPS72, VTI1A, WDR1, WDR59, WDR7, WNT7B, WWP1, WWTR1, XRCC5, YWHAB, ZBTB38, ZDHHC5, ZFP36L1, ZKSCAN1, ZNRF3, ZSWIM6

Down-regulated or lower (500):
EEIG1, TPM4, MKI67, ADNP2, SLC25A13, PSMD5, MELK, CACNA2D1, ADAM10, TRAPPC9, TUBGCP2, PDE7A, KLHDC10, FHIT, CSGALNACT1, MAP2K4, KIF18B, PER2, CSE1L, CTSD, CTBP2, LPP, TANC2, NLN, TRAPPC8,
DNMBP, FOCAD, REV1, HIF1A, WDR43, BMP6, PARP4, GSE1, TFPI, ZFAND3, ABR, MICAL3, STAT3, EMSY, TMEM245, SMIM14, SLC25A2, R3HDM1, MICU1, ETNK1, MLXIP, PRC1, KRT81, DAPK1, RAB6A,
MPHOSPH10, SLC7A11, HDAC7, THSD4, CKAP4, PDXK, JMJD1C, FGG, ADGRG6, ZNF638, TTC7A, SARAF, FLNB, SLC45A4, JAK1, EPB41L4A, ATE1, LATS1, ATXN1, SHANK2, KDM5B, ACTN4, AGR2, IER3, TMEM164,
NNMT, GNB5, LAMA5, CLTCL1, EFNA5, BASP1, GMDS, R3HDM2, MMAB, WASF2, CDS2, GEN1, ARL15, MYO18A, FAM107B, MEIS3, DTNB, PSMB1, LRP1B, RBFOX2, PREPL, NCOA1, RAD51B, NLGN4Y, ATG4B,
ARHGEF28, EPB41L5, ARRB1, EDN1, TAX1BP1, TXNRD1, SPIDR, MIS18BP1, NUSAP1, SLC22A3, PLCE1, CLMN, SNX29, CRIM1, ATAD2, MED13, CYRIB, MISP, AGAP1, PKD1, FCHSD2, SREK1, IFT88, GGNBP2, PUM2,
ASCC1, FRMD3, PDE4D, DNM2, UNC13B, SETX, MTUS1, LRCH3, SRGAP1, LGR4, EGLN1, TCF7L1, ABTB3, CST3, RPH3AL, MUC5AC, AK8, CDC25C, SH3RF1, AKAP13, PHIP, FDPS, KYNU, IGF1R, GIGYF2,
KANSL2, CCNYL1, RBMS2, KRT19, RALGPS2, ABCC4, ETFA, SETDB1, C5, TMEM65, KDM7A, CDC42BPA, TULP4, POGZ, MLLT3, IARS1, LARGE1, CHFR, MCU, AP2S1, SNX24, MEGF9, SNX25, GALM, YIPF4,
GDI2, PDE3A, ANKRD17, SIPA1L3, MAML3, NT5C2, DNAAF9, DCLK2, XPO1, HNRNPUL1, CD99L2, TNRC6A, MZF1, RCOR1, LMNA, BRD4, DENND4C, ZMYM4, PPARG, CARHSP1, PACS1, TNRC6B, FBXW11, PDE8A, C2CD3,
MKLN1, KATNBL1, IGFBP4, MUC5B, DSCAM, NCAPG2, PTPN4, PLCB1, PARD6B, ANKRD44, TBC1D5, SLC35F5, APP, SESTD1, OSBPL9, PDE10A, SMAD3, COL4A3, KIF13A, SPAG9, NFATC2IP, SEC31A, LARP1B, NR4A2, ZCCHC7,
KCNT2, RAP1GAP2, DICER1, KMT2C, GPRIN3, ZZZ3, ITGB1, BRWD3, RBL2, NSD3, AVPI1, OXSR1, RBPMS, VPS8, USP34, KDM3B, PAN3, UBLCP1, FOSL1, RUSC2, LATS2, SFXN1, AAGAB, FOXK2, RNF115,
DOCK5, FCGBP, STYXL1, AMOTL1, CALU, AP3D1, OGG1, SNX13, TLE5, PPM1B, HIP1, ECPAS, NFE2L2, IPO11, PM20D1, ZBTB20, ARIH1, TMEM41B, ENAH, IMMT, ACTG1, BMPR1B, ITGB4, SERPINE1, JUP,
TMEM178B, ST6GAL2, NUDCD3, STOX2, PTPRK, CD320, ANLN, ABCC3, LONP1, DMXL1, MYO15B, CYP24A1, UGGT1, FUS, SPTBN1, NR6A1, TNKS, FANCI, ABTB2, ARFGEF1, RHPN2, NPAS2, ASXL1, LIMCH1, SBF2,
MRTFA, KANK1, SCAF8, MYO10, NF1, KIF14, SEPTIN7, KLHL20, ALDH1A1, KIFC3, FOXP1, FAM222B, BCAS3, HDGF, TCF7L2, INPP4A, DUSP4, KIF13B, CYSTM1, SIL1, ERRFI1, PSMB3, KMT5B, SIK3, PPP2R2A,
ANKIB1, AKAP12, UNC93B1, TBL1X, NEDD4L, PTPRA, IL1R1, ELP3, PGM2L1, UBE2H, PCNT, THSD7A, NUP98, ARHGAP26, SLC38A1, WDPCP, RERE, ZC3HAV1, TTC39B, PITPNC1, LRRFIP1, PCED1B, PRKCE, TENT4A, ABCC1,
MAPK8, FBXL2, NCAPG, COA1, MDM4, PMEPA1, TAOK1, ERBB3, ULK2, GALNT10, NCOR2, SLC6A16, MAP3K14, SSH2, SPPL3, NRF1, YWHAQ, CAB39, SLC39A11, HEATR5A, UBE2E2, NTN4, SETBP1, GNAS, GPCPD1,
SHTN1, LLGL2, SREBF2, GPRC5A, ZNF609, PDIA3, GCC2, ACIN1, TM4SF20, PCGF5, CAPNS1, VTA1, ERC1, UBE2K, SEPTIN6, ECT2, MACROD2, ENOSF1, PRKCA, CDK19, SH3PXD2B, DPY19L1, KIF1B, FOXO1, CATSPERB,
KRT7, SRC, NBEA, GCNT3, PDZD8, LRRFIP2, EXOC2, RASA2, HECW1, KIAA0319, MAP3K20, PROC, MPZL1, TBC1D23, KANSL1, CCDC91, GABPB1, ACOX1, ZMYM2, EIF4G3, ADCY9, MYOF, CACNA1D, TPM1, ANAPC11,
RNF19A, TJP1, SYNRG, SEC16A, PAQR5, RBM6, DIP2C, PTPRF, PLOD2, ARMH4, NCKAP1, RAB1A, P3H4, TBC1D4, CNTN1, CNOT4, ARHGAP11B, PARD3B, ADAM17, KAT6B, POU2F1, SKAP2, PPP1R21, NAP1L4, AARS1,
DENND1A, WDHD1, MYADM, TCERG1, GULP1, ETF1, MORF4L1, FLNA, AGPAT5, AKR1C1, PLEKHH2, RB1CC1, RNF213, MECP2, USP53, MPHOSPH9, BAIAP2L1, SIPA1L1, IL13RA1, PYGB, SMOX, OGA, N4BP2L2, IL18, LPGAT1,
GRAMD1B, CYBC1, PCDH9, SLC7A5, FNBP1, MYLK, RRM1, SYNCRIP, AP3B1, RIN2, BRD10, ELOF1, KLHL5, KIFAP3, MYO1D, CNTNAP3B, UBE3C, FARP2, CLASP2, CACNB4, ARID1B, TUBGCP5, SERINC5, QKI, QRICH1
